Set: CRCGN010_HEPG2_24H:E10
Species: Homo sapiens
Database: Harmonizome dataset Carcinogenome Chemical Perturbation Carcinogenicity Signatures
Description: o,o-dimethyl s-[2-(methylamino)-2-oxoethyl] dithiophosphate 2.58 um perturbation at 24 h in HEPG2 (Carcinogenome)
Set type: small molecule perturbation
Association: gene-small molecule perturbation associations by differential expression of gene following small molecule perturbation
Measurement: gene expression by L1000 assay

Increased expression (32):
PRR15L, ETS1, HERC6, CXCL2, RPP38, C2CD2, HDGFL3, KCNK1, ABCC5, PTGS2, PPARG, ZFP36, LPAR2, CRTAP, ADO, HSPA1A, DYRK3, TNIP1, OXCT1, CALU, INTS3, TBC1D10C, NUCB2, CHAC1, SOCS2,
RB1, PPIC, STK10, CBR3, FLNA, UBQLN2, MX1

Decreased expression (39):
- YTHDF1 (YTH N6-methyladenosine RNA binding protein F1)
- RPIA (ribose 5-phosphate isomerase A)
- PCNA (proliferating cell nuclear antigen)
- ITFG1 (integrin alpha FG-GAP repeat containing 1)
- TLCD3A (TLC domain containing 3A)
- HERPUD1 (homocysteine inducible ER protein with ubiquitin like domain 1)
- USP6NL (USP6 N-terminal like)
- TUBB6 (tubulin beta 6 class V)
- GNAS (GNAS complex locus)
- ARID5B (AT-rich interaction domain 5B)
- ZNF586 (zinc finger protein 586)
- THAP11 (THAP domain containing 11)
- HSD17B11 (hydroxysteroid 17-beta dehydrogenase 11)
- PKIG (cAMP-dependent protein kinase inhibitor gamma)
- NGRN (neugrin, neurite outgrowth associated)
- CDC20 (cell division cycle 20)
- FAIM (Fas apoptotic inhibitory molecule)
- SNX11 (sorting nexin 11)
- PCK2 (phosphoenolpyruvate carboxykinase 2, mitochondrial)
- WASHC4 (WASH complex subunit 4)
- CAB39 (calcium binding protein 39)
- CASP7 (caspase 7)
- ABCF3 (ATP binding cassette subfamily F member 3)
- PDZD2 (PDZ domain containing 2)
- HSPB1 (heat shock protein family B (small) member 1)
- NRIP1 (nuclear receptor interacting protein 1)
- POLR2K (RNA polymerase II, I and III subunit K)
- ID2 (inhibitor of DNA binding 2)
- ANKRD36C (ankyrin repeat domain 36C)
- MRPL18 (mitochondrial ribosomal protein L18)
- MLYCD (malonyl-CoA decarboxylase)
- GTPBP8 (GTP binding protein 8)
- VDAC1 (voltage dependent anion channel 1)
- CD79B (CD79b molecule)
- ATP6V1D (ATPase H+ transporting V1 subunit D)
- PCMTD2 (protein-L-isoaspartate (D-aspartate) O-methyltransferase domain containing 2)
- CRYGB (crystallin gamma B)
- FOS (Fos proto-oncogene, AP-1 transcription factor subunit)
- CNDP2 (carnosine dipeptidase 2)
